FLI1 (DataSet_01_15)
Homo sapiens, KnockTF

Method: differential expression after knockdown or knockout of a transcription factor or cofactor; direction is not given

Most changed genes, in the source's order (500):
HMOX1, TFPI2, COL6A3, IL24, IL1B, RND3, ATAD2, DUSP5, GREM1, MMP1, KIF2C, FOSL1, SV2B, SERPINE1, GAS1, CCN1, HOXB13, NPY, PBK, SPINK1, FEV, BIRC5, PHLDA1, FOXM1, UPP1,
KMO, NUSAP1, TPX2, CDKN3, FZD1, BUB1B, MAFB, PITPNC1, POU4F2, GDF10, ASPM, PRIM1, QPRT, AURKB, NT5E, PDE1A, STX1A, SULT1E1, SAT1, TROAP, HJURP, LOX, CENPM, NCAPD2, IL6,
PTX3, TNFRSF12A, AKR1C3, PID1, GDF15, SLC5A6, DCLRE1A, TK1, GRIA2, TDO2, PPP1R15A, INCENP, MSL1, PCDH8, NTSR1, OIP5, LIG1, MCTP2, PCSK2, CAPRIN2, TOP2A, TEX15, TSPAN8, CYTL1, CDK1,
HMGCS1, RHOB, SLC29A1, NRGN, CCNB2, HSD17B2, BHLHE40, DLGAP5, ATP5MC1, C7, CXCL10, POLE2, S100P, PPP1R1A, CLEC11A, MT2A, CCNA2, CALCB, ENDOG, OPN3, ESPL1, RALA, NAMPT, CALB1, POLA1,
STK32B, PAQR5, ARHGDIB, PEA15, MCM10, GMPR2, AKR1C1, TRIP13, SELENBP1, BLM, CXCL1, GABRA4, RIT1, RAI14, FAT1, NUDT1, GYG2, FANCG, INSIG1, CAB39L, ASS1, CDH12, FXYD5, TFEC, CDCA3,
CCNF, GCLM, CDT1, RRM2, MT1X, LGR5, GMNN, LDB2, FAM111A, ALPL, KLF2, SLC7A11, GADD45A, PRC1, A2M, CDC45, TSC22D1, LGALS3, ATF3, DEPDC1, DNAJC9, BNC2, APEH, NQO1, TACC3,
DDB2, SLC37A4, CCN2, CD9, DTYMK, RNASEH2A, DDIT4, HOXD13, MFHAS1, VRK1, SLC24A3, NKX2-2, FTH1, RECQL4, GINS1, ARHGAP29, MCM4, POP1, PRNP, TMEM106C, SLIT2, MCM2, MPDU1, LUM, LOXL2,
ALG6, CEP55, CLSTN2, PARM1, DDAH1, NUPR1, SCD5, PADI2, RAMP1, PWP2, RFC3, TRPM4, MELK, CTSG, PRAME, RNF141, RACGAP1, TUFT1, FCGRT, RRM1, G6PD, S100A11, FEN1, PEG3, SLC12A8,
RAD54B, GFPT1, LMBRD1, RELB, SPAG5, SPHK1, S100A10, SELENOP, OLFML3, HMMR, ASF1B, CYP1B1, RMI1, SALL2, APOLD1, SLC38A1, STEAP1, PDLIM1, EPS8, SLCO5A1, TIMP3, NTS, MAD1L1, HEY1, TTK,
SOX11, RUNX3, H2BC12, POP5, MEIS1, RAX, CHAC1, UBE2C, MKI67, DTL, ALG9, NCAPG, CTH, VEGFA, PTPN7, ITGB3BP, GYS1, PRR3, DAAM2, THTPA, GRP, NEMP1, NRCAM, COL4A2, FAM114A1,
PKP1, CXCL2, LARP6, SERPINE2, EXO1, ALX1, ISYNA1, CHAF1A, DUSP6, CRABP1, TMEM45A, TAC1, CPNE1, PTGS2, PIM1, FHL2, NFIL3, NPTX2, ZFP36, HOMER2, ALDH7A1, KIF14, FAM3C, CAMTA2, INA,
ZDHHC3, RHOBTB2, PRRX1, CHPF2, DOK5, LIF, FANCI, SLC2A3, RANGRF, CDC20, CDC6, KIF18B, IMPA2, SNRNP25, TNFSF9, TRMT5, RBM14, STC2, DDIT3, HMGN2, PMAIP1, GNG11, ICAM4, CBR3, NBL1,
PXMP2, PIK3C2B, DCXR, FUCA1, PDP1, RCAN1, NLGN4X, YRDC, EGR1, RIDA, PIMREG, TSC22D3, CDC42EP3, GDAP1, GEM, TAGLN, ANP32E, SKP2, SV2C, ARHGEF6, CCL20, DNMBP, IGFBP6, KRT8, TFDP1,
MICA, HERPUD1, CLN6, SNX7, SENP2, LHFPL6, SQLE, SGK1, SLC18A3, DCN, UBR7, OSMR, CCL2, QPCT, SLC39A14, RFC5, ARHGEF40, GEMIN6, WARS1, CYP26B1, RAB31, PTTG1, CD248, MCM5, NUP62,
TRIB3, SRSF6, HOOK1, SRGN, ASAP2, KNTC1, MRPL35, LRP3, HNRNPL, WDR18, ANKFY1, STMN1, HSD17B11, MAD2L1, C1orf54, PDSS1, ATP2B1, ANGPTL4, GPAA1, GFRA2, IER3, IFI35, MPZL1, CAD, EPHA4,
HSPA13, ANTXR1, CD55, CSPG5, DCBLD2, FDXR, PALS1, IFRD1, GRHPR, AKAP7, TECR, DGKD, FKBP11, UNC5B, FBXL6, SMAGP, B3GNT1, FLNB, CPB2, LAMC1, DAPK1, PRND, TGS1, GLG1, QSOX1,
ECT2, RAD51AP1, RIPK4, FH, NSD2, PLEC, DGAT1, COG7, MAP1B, CDH11, PFAS, BLMH, COL6A2, CXCL12, HNRNPU, ICAM1, KIF22, SNAI2, PRMT8, PTPN13, NPY5R, CRYAB, ZNF423, ZFYVE21, LMO2,
CDCA8, OSGEP, LOXL1, PDGFA, YIPF5, EPB41, ADM, HSP90B1, G6PC3, IDI1, TAF5, SDR39U1, MICB, CA11, SH3BP4, CD83, EMP1, MMP9, DKK2, KHK, TP53, ABTB2, SLC5A3, UBE2E3, NTHL1,
CAVIN1, BCL11B, MCM3, ZC3H4, UBXN8, CPSF1, GINS2, CENPF, DHCR7, MYBL2, ARIH1, IPO5, IQGAP2, PYGB, MORC4, PKMYT1, DIP2A, EPAS1, YPEL5, FOXO3, RARRES2, IL32, POU4F1, MAD2L1BP, PLAUR,
UGCG, C6, CRIP2, KPNA2, TXNRD1, CD320, ADRB3, DYRK3, EGFL7, POLD3, ETV5, SIDT2, TARBP2, THYN1, MMP14, TRIM25, JUP, CADPS2, NELL2, DLST, RGS16, HLA-C, TBX3, HMGB2, GPS2
